Organism: Homo sapiens
Source: Harmonizome dataset LINCS L1000 CMAP CRISPR Knockout Consensus Signatures
Set type: gene perturbation
Association: gene-gene associations by differential expression of gene A following perturbation of gene B
Measurement: gene expression by L1000 assay

Increased expression (249):
DNAJA3, CA2, TFRC, ADM, NIBAN1, EGR2, EIF1AY, ADO, HOPX, EEF1A2, MYBPC1, FKBP4, RPS4Y1, CXCR4, DKK3, LAMP3, AREG, STC2, VAV3, SLC31A2, SOX9, FGFR2, NUDT9, BAG3, HILPDA,
CYB5A, KDM5D, FCER1A, MYL2, RGCC, WNT5A, CSTA, FABP4, HSPA6, GSTM3, PPL, ARNT2, SDC4, SLC6A8, CAMK2N1, MXI1, SIRPA, GRB7, DAXX, SPRR1B, CALML3, COL15A1, KLF4, CARHSP1, KMO,
CYP1B1, SPRR1A, SCGB2A2, CLCA2, SH3YL1, COXFA4L2, CLTB, TMEM45A, SSPN, HSPA4, EHHADH, MCL1, GREM1, NEBL, SEMA3C, NT5E, SFTPA2, GEM, ATF3, UFM1, TCAP, TNNC1, SFTPC, MAGEA3, EIF5A,
ASPN, COQ8A, CDK18, G0S2, H2AC6, CD1C, TNNT1, CTSV, CPOX, FILIP1L, CH25H, CYP26B1, HSPH1, GPRC5A, DRAM1, EGLN3, SPINT1, CDS1, AQP1, SLC2A1, MB, PKP1, HSPB8, INHBB, PTHLH,
SERPINB5, CST6, FXYD3, PLP2, TFAP2C, KRT16, RGS10, TTN, MYH2, NOTCH3, SH3BGR, LAMB3, MPHOSPH6, MOXD1, CD99, STK39, ASAP1, RAB11FIP1, RAB9A, F13A1, FZD5, MYOZ1, CLEC10A, RASSF2, MYBL1,
BID, TNFRSF12A, EML1, STX4, FBLN1, ATG3, TUFT1, LY96, PEA15, CHST15, LEPROT, TPM3, CASP2, ULK2, COL14A1, LHFPL6, SPINK5, DNAJB1, LARP6, LDB3, PPIF, KYNU, AK4, ESRP1, SARS1,
HSPA4L, ACOT9, ZNF451, MDFIC, ANOS1, SSBP2, MYL1, ABCC1, CTTN, MFAP4, LOX, GJA1, CLDND1, RABGGTB, OLFML2B, TLCD3A, SLCO3A1, HCRT, TESK1, RAI14, THEMIS2, RFC5, SLC4A7, CRCT1, MRPL18,
SLN, CD40, FOXF2, ATP2A1, SLC35E3, MX1, B4GALT4, TAGLN2, CELSR2, CD1A, PTK2, LPAR1, METAP2, SERPINB9, EGR1, H2BC5, RHOD, FNBP1, NHS, EFEMP1, IRF8, DCN, TNFAIP6, SHC1, CFD,
FHL1, EIF2S3, RNF114, HMOX2, HK2, AMDHD2, NCOA3, TNNI1, MAP1LC3B, GSDME, MTCL1, TPBG, OSBPL3, PSAP, MET, PLAAT3, BICC1, NIT1, NFATC3, NCF2, TMEM40, IER5, HERC5, IL17RB, HSD17B2,
AKR1B10, SNX13, HCK, SMPX, UBE3C, EPCAM, DNALI1, TUBA3D, BIRC3, AMMECR1, CHRDL1, KRT19, FOXC1, CD1E, CD86, PPP1R3C, RASA2, SLC38A1, CASP8, PPP2R3A, TMEM165, CCNE1, CTSE, SPRR2B

Decreased expression (250):
CD320, RHOB, CXCL1, CD74, XIC, GNA11, PCSK1, MBOAT7, PLAT, MARCKS, BASP1, SLC25A13, RNPS1, IQGAP2, CPM, PITX3, NEFH, ATP8A1, TCN1, SLC5A6, CELF2, IGFBP1, CTSZ, ENC1, APOC1,
HMG20B, FABP1, DDX11, BCHE, S100A11, FCGBP, ALOX5AP, PCK1, LIPG, PTPRD, PDE4D, CDO1, REEP5, TRIB2, MYRIP, TCTA, ALDH1A1, S100P, ZNF580, TSPAN12, NRCAM, MPPED2, MTARC1, CLCA1, KIF20A,
PRG2, SCG5, CHD7, BCL3, HSPB1, LCN2, CHI3L1, PEG3, KCTD12, KLF2, SRPX, EML3, MUC2, MAST4, SRGN, OLFM4, SORBS2, NPTX2, SOCS2, MERTK, CD9, UBE2M, SNAP25, DCXR, SPRY2,
TGFB1I1, RBPMS, CCL20, SPTBN1, SPP1, GDF15, ZBTB18, TARP, ZNF22, PLP1, CDH2, DACT1, DCHS1, CLU, NMNAT2, QPCT, EFHD2, HAS2, KANK1, HP, TBC1D4, AKT3, ICAM2, PLK2, PSD3,
FAM107A, SST, HLA-DRA, TSPAN14, PHACTR1, ARHGDIB, FKBP11, ADAM10, MAGED1, SYNE1, DEFA4, SLCO1B3, SF3A2, LGALS13, EFNB2, TIMP4, TSPAN7, SCN3A, DOK5, REG3A, PPP1R14B, PLIN2, ZNF544, NID2, MGP,
NNMT, NCAM1, PCP4, PDIA6, SAFB2, IFITM2, CITED1, PAEP, NAV2, CTH, PTPRG, DEFA5, CTNNA2, CPS1, SNCA, SYNE2, RTN3, MYT1L, GAP43, DACH1, UNC13B, GPM6B, MRPS16, SC5D, PLPP1,
SMAD7, CNR1, STS, CEACAM8, RGS4, CUX1, ELOVL2, MUC4, ATP6V0E2, IRX5, CHMP3, TIMM22, TBL1X, FUCA1, SLC37A4, RGS16, ABHD14A, CSNK1E, ARL6IP5, TMX4, IMPA1, HLA-DRB1, CDA, FKBP2, SLC26A2,
AP5M1, CEBPA, ABCA8, CXCL6, HLA-DPA1, GALNT1, DPYD, SMC1A, HMGB1, DCLK1, SLC22A1, SGCG, MATN2, TNFAIP8, ACSL1, FAM110B, PLSCR4, CFHR4, CTSG, FOXO4, ANKRD10, DGCR8, CSGALNACT1, BPI, CD14,
PMEL, CYP3A4, MGLL, PEG10, RAB2A, CCL4, CYP39A1, PID1, NTS, TSPO, PPFIBP2, DPM3, PRRC2A, TLE5, MGAM, KCNK1, COX6B1, ING3, PAX5, MYCN, BCLAF1, NUCB1, MUC16, JAM3, BCL2A1,
SKIC2, TRIM28, NCOA2, CSRP1, RIPOR2, TBC1D16, ST3GAL6, SOX10, UGT2B17, CORO2B, CTSB, WASF3, GNE, SPINK4, ZBTB10, ZSCAN18, MYH9, ZMIZ1, PPP2R1B, HEBP2, RBL2, YWHAB, POU2AF1, HTRA1, PJA1

Set: BAX
BCL2-associated X protein. The protein encoded by this gene belongs to the BCL2 protein family. BCL2 family members form hetero- or homodimers and act as anti- or pro-apoptotic regulators that are involved in a wide variety of cellular activities. This protein forms a heterodimer with BCL2, and functions as an apoptotic activator. This protein is reported to interact with, and increase the opening of, the mitochondrial voltage-dependent anion channel (VDAC), which leads to the loss in membrane potential and the release of cytochrome c. The expression of this gene is regulated by the tumor suppressor P53 and has been shown to be involved in P53-mediated apoptosis. Multiple alternatively spliced transcript variants, which encode different isoforms, have been reported for this gene. [provided by RefSeq, Jul 2008] (NCBI Entrez Gene Database, 581)
Link: https://ncbi.nlm.nih.gov/gene/581
